Gene list: MORN2
Species: Homo sapiens
Database: Enrichr library LINCS L1000 CRISPR KO Consensus Sigs
Set type: genes differentially expressed after knockdown, knockout, mutation or overexpression of the named gene
Resource: https://maayanlab.cloud/sigcom-lincs/#/Download

Up-regulated or higher (239):
AAMDC, ABCG1, ACSL4, AHR, AIM2, AKR1C2, ALDH1A2, ALDH3A2, ALG8, AMOTL2, ANKRD12, ANXA4, AP3S1, APOBEC3G, ASS1, ATP6V1F, BAMBI, BCHE, BCL10, BPGM, BTG3, C1GALT1, C2, C4BPA, CAMK1,
CAPN2, CCL13, CCL18, CCL20, CCL4, CCN3, CCNG2, CD58, CD9, CDKN2A, CFB, CHAC1, CHI3L1, CHIC2, CLEC2B, CLEC3B, CLTB, CNN3, COL3A1, COL5A1, COXFA4L2, CP, CPM, CPSF4, CTBS,
CTSD, CTSH, CTSK, CXCL10, CXCL11, CXCL13, CXCL9, DDIT3, DEFB1, DEGS1, DNAJA3, DSP, DUSP11, DUSP14, EGFL6, EMP1, EMP3, EMX2, ENC1, EXT1, FAM110B, FCGR2B, FCGR2C, FGA, FGB,
FGG, FKBP11, FKBP1B, FLG, FLOT1, FMOD, FN1, FTH1, GADD45A, GALNT1, GAS6, GJA1, GLRX, GNG10, GOLT1B, GPNMB, GPR88, GTF2A2, GTF2B, GZMA, HMOX1, HNMT, HP, HTRA1, IDO1,
IFI27, IFI44, IFI44L, IFI6, IFITM3, IFT25, IGFBP1, INHBB, KCNJ8, KDM6A, KLK5, KRT14, KRT15, KRT16, KRT17, KRT23, KRT5, KRT6A, LGALS2, LIF, LIMS1, LMNA, LPAR6, LRRC40, LYRM4,
MAF, MAFB, MAGEA3, MEA1, MEST, METTL5, MGAT2, MMP1, MMP10, MMP11, MMP9, MOSPD1, MPC2, MPHOSPH6, MTX2, MYC, MYCBP, NCDN, NOTCH1, NPC2, NT5E, NUPR1, NUSAP1, NXT2, OGT,
OSBPL3, PAPSS1, PCK1, PCLAF, PDGFC, PEG10, PICALM, PIEZO2, PLA2G7, PLAAT3, PLAAT4, PLD3, PLK2, PNOC, POLR2L, PRDX4, PRSS23, PSMG2, PTK2B, PTN, PTS, RAB38, RAMP1, RARRES2, REXO2,
RGL1, RGS2, RGS4, RIT1, RNASE1, RND3, RSF1, RTP4, S100A14, S100A2, S100A4, SCN3A, SEC24A, SELENOP, SERPINB2, SERPINF1, SERPINH1, SFN, SGCB, SH3BP4, SLC20A1, SLC2A6, SLC38A6, SLPI, SMAD7,
SMPDL3A, SMURF2, SNAI2, SNX10, SPINK1, SPON2, SPRY1, SSX1, ST6GAL1, STC2, STK26, SUGCT, TAX1BP3, TDO2, TES, TGFBI, THAP12, THY1, TIMP3, TMEM126B, TMEM14A, TMEM45A, TNFRSF12A, TPST2, TRAPPC8,
TRIB2, TRMT112, TSPAN4, TUBB2A, TYMS, UAP1, UROD, UVRAG, VCAM1, VEGFA, VKORC1, WASL, WT1, XCL1

Down-regulated or lower (246):
SORL1, MYH11, FOXE1, CRISP3, GNAQ, FPGS, FMO2, CADPS2, STXBP2, PLAC8, ELANE, SYK, SET, KRT20, SYNM, SVIL, GPM6A, THBS4, BMP7, PBX1, AUTS2, TMBIM6, CEACAM5, HSPD1, GINS3,
EEF1A2, RAB11FIP1, GRAMD1B, ZBTB18, AGR2, IL6ST, FBP1, TPM2, ANXA3, RASSF2, PLN, CAMP, ADAT1, TCEAL2, DIXDC1, DLK1, ADGRE5, DES, CSGALNACT1, GPD1L, MLXIP, TKT, MCF2L, ITGB3, AQP3,
WNT5A, PDE4B, ACAA1, BMP6, OLFM4, VIPR1, DLST, PCSK1, STK10, GNAI2, RAB25, NR2F1, MYBPC1, KIF18A, EPB41L4B, LAPTM5, CDS1, CXCL5, PRKACA, TG, TESC, PTCH1, CHGB, RUVBL1, SLC1A1,
OAZ1, SLC22A4, MKNK2, RBM38, IL2RG, ASCL1, SLC4A4, ASF1B, CLU, S100P, PLIN3, NLGN4X, ABLIM1, OPHN1, MPO, IRX5, MAP7, GALNT7, LGALS3BP, LYZ, CLC, PSAP, PRDX2, LTF, BSPRY,
LRRN3, TF, MAP3K5, PDZK1IP1, RAD51, STAR, SLC12A2, ETFB, SORBS1, FLNA, LIMCH1, BRCA1, TRIM14, BHLHE41, PCSK1N, SORBS2, MGLL, LPL, SEC61A1, RAD23B, SLC5A6, ALCAM, GNA14, PLP1, PLK1,
FGFR3, TMEM47, ESRP1, CPE, LRP4, AQP1, MYBL2, HIP1, SHMT1, PSAT1, UGT2B28, NEBL, PPBP, ID4, TAF15, CXCL12, NFIB, PRPF4, PDLIM3, C7, TFDP1, INSR, PADI2, ERAP2, TACC1,
DUOX2, SH3GL2, RPS6KA1, HNRNPU, DHRS3, DDX21, IFRD2, PRUNE2, FBLN5, METRN, TIMP4, ATP1A2, TNIK, OLFM1, WFDC1, MID1IP1, SFRP1, MKI67, TNFSF13, TSPYL5, ADD3, HYOU1, SPARC, DHTKD1, DPYSL3,
NCBP1, MMP3, CHD7, SPAG5, MS4A3, DHRS2, BCLAF1, SERPINA3, ADCY3, U2AF1, HMGCS2, ATP10B, CNN2, PMP2, NQO1, TCIM, PACSIN3, ALDH5A1, RPS6KA2, LDB3, SHCBP1, RNASET2, MAL, IKBKE, FABP7,
ECPAS, CYBA, EXO1, TPD52L1, TNNC1, GRIA2, ADGRE1, BMP4, RNASE2, SNAP25, SNCA, ACAT2, PCDH9, FHL1, MARCKS, COL9A3, GPC3, NTRK2, HSPA5, SSBP2, KRT13, CLIC3, MTUS1, FLOT2, RETREG1,
MYO5C, PRKCA, KCNJ16, NKX2-1, MYH2, TFF1, PDE8B, PEBP1, CDCA3, TCN1, COQ8A, SPOCK2, SYNE2, PCM1, ZNF185, TFF3, S100A12, HBB, SRPX, SPRR3, KIF2C
